Genes Up-Regulated In dSPNs Of HD Patients Vs Control PMID32681824
Mus musculus, Enrichr library HDSigDB Mouse 2021

Study: PMID:32681824
Set type: gene signatures collected for Huntington's disease research
Resource: https://www.hdinhd.org/

Genes (360):
Bbx Cap2 Ndufs7 Flrt2 Tcf4 Ptk2b Rasgef1b Rgs6 Tmem59l Nat8l Tspyl1 Ccnd3 Slc7a11 Zfhx3 Cdh20 Qrich1 Tnr Lhfpl2 Robo2 Ndrg2 Bmpr2 Dscam Atp6v0a1 Foxp1 Pbx1
Scamp5 Elk1 Zfhx4 Kank1 Rora Ank3 Ptpn9 Camkv Kcnj6 Prex2 Pcdh11x Tcf12 Mat2a Bnc2 Tmem38a Ly6h Rhot1 Ano4 Acaca Ptprk Magi2 Tll1 Ube2z Ino80d Mvd
Fmnl2 Tmtc2 Csrp1 Cers5 Abca1 Fbxo42 Rasd2 Plppr2 Rit2 Zbtb20 Gfap Dhfr Tmem47 Map2 Dnajc6 Sez6l Auts2 Hpcal4 Pde4b Snx31 Tiam2 App Rnf220 Srcin1 Nrep
Tecr Dnajb2 Wipf1 Reep2 Mrps6 Hipk1 mt-Nd2 Dock11 Tmem117 Trpm3 Hspa13 Usp54 Git1 Kansl1 Ppfia3 Tshz2 Amer2 Plxnb1 Atp6v0b Skap2 Syt11 Brinp3 Mobp Arid5b mt-Nd1
Nfia Por Grin1 Fam222b Rapgef3 mt-Nd6 Mkln1 Lingo1 Rtn3 Cdk18 St18 Enah Rhbdd2 Lin7a Gda Mmd2 Maml2 Adarb2 Kif3c Plcb4 Slc39a11 Bok Ip6k2 Sema6a Dip2b
Slc35f1 mt-Cytb Katnal2 Cercam Jund Fbxl20 Mtch1 Fchsd2 Gldn Unc5c Apold1 Mctp2 Rangap1 Zeb2 Klf5 Deaf1 Pcsk1n Zbtb4 Ralyl Gria4 Nyap2 Ptov1 Gabpb2 Kcnh5 Inf2
Akt3 Tef Tbc1d1 Slc22a17 Col19a1 Efhd1 Cd81 Clvs2 Prnp Pdzd4 Galntl6 Leng8 Gab2 Mapk8ip2 Sgta Sesn3 Togaram2 Astn1 Gapdhrt2 Ppm1e Snph Rfx3 mt-Co3 Pgm2l1 Cend1
Tenm4 Drc8 Zbtb8os Ube2m Cers4 Bcor Adgrl2 Tmem63b Ptprf Csmd1 Gab1 Igf1r Nrxn3 Selenow Klf12 Gabrb1 Dcdc2c Dnajb1 Brinp2 Ptms Gng3 Slc44a1 Lama2 Ccdc6 Adamtsl1
Aatk Mid1 Rbfox1 Tapbp mt-Nd4l Thy1 Mgrn1 Drd1 Mapk3 mt-Nd5 Acap3 Arhgdia Mrap2 Pex5l Prlr Slc26a3 Ctxn1 Hsp90aa1 Clic5 Lpp Mpdz Mib1 Dpyd Snx3 Cdc50a
Mitf Adap1 Abhd3 Bsg Prkar1b Slc30a10 Celf2 Prkcg mt-Nd3 Ly6e Gnai1 Trap1 Ube2r2 Rxfp2 Synpo Kcnip4 Baiap2 Hspb1 Tob1 Parp8 Clmn Smarca2 Irf2bp2 Cntn4 Cxxc4
Cpeb3 Abca2 Pcdh17 Adgrl1 Lrrc4c Zhx2 Mllt3 Pcdh9 Castor2 Uhrf2 Tiam1 Snx6 Abr Clip2 Ttc39b Basp1 Dchs2 Yjefn3 Rbms3 Ptprd Zer1 Myrf Entpd6 Ntrk2 Plcg2
mt-Co2 Ankrd24 Ypel1 Tmem132d Hapln2 Grip1 Adgrb3 Ube2h Mtus1 Mlf2 Efna5 Mapkbp1 mt-Co1 Clu Nrxn2 Arhgef26 Grin2a Hrh3 Ncdn Papola Kdm2a Qrich2 Mboat7 Atp2b4 Pcdh7
Hsp90ab1 Nxn Ncs1 Cadm1 Mbp Nufip2 Kcnf1 Mapk8ip1 Syt1 Agap3 C1qtnf4 Lman2l Slc27a6 Ikzf2 Faim2 Acot7 Cntn5 Rapgef4 Dnajc5 Glra2 Grik5 Atp6v0d1 Nfkbiz Ptges3 Dock5
Cdkn2a Hspa12a Tmem132c Foxo3 Bid Zmynd8 Cfap161 Phyhip Mid2 Ankrd44 Sun2 Crk Grina Insr Ywhag Tuba1c mt-Atp8 Limch1 Glra3 Papolb Dpp7 Psd Add3 Sfmbt2 Foxn3
Baiap3 mt-Nd4 Crtc1 mt-Atp6 Zdhhc11 Rasd1 Irs2 Tmtc1 Tpi1 Klhl24
